Set: phenindione-7289
Species: Homo sapiens
Database: Harmonizome dataset CMAP Signatures of Differentially Expressed Genes for Small Molecules
Set type: small molecule perturbation
Association: gene-small molecule associations by differential expression of gene following small molecule perturbation
Measurement: gene expression by microarray

Increased expression (97):
CDK10 RABEP2 SPTB ALDH7A1 TTLL7 AKAP5 APOL6 CD52 CLCN6 NFIB ATP6AP2 RTEL1 TNFRSF10B SS18 LRRC61 L3MBTL1 ZNF222 GAD1 PFKFB4 RAB4B ANXA2P1 AMBRA1 PRODH2 SPP1 CPEB1
TJAP1 TMT1A FLJ11292 STC1 SMAD7 CDH8 CYP7B1 CIDEC SMURF1 PIGL KCNH6 FA2H ALDH2 HSD17B6 RCN3 CFAP45 SYNJ2 LMNA MATN3 MAP7D3 MBL1P ABCB9 PAOX NR2E3 MEF2D
HLA-DPA1 BFSP1 SLC16A7 IFIH1 TGFB1 PTGIR LAIR2 PRR7 MAPK8IP3 BCR PTPN21 SNAPC5 HIPK3 KCNS1 PVT1 CCDC71 NID2 ZER1 NPHS2 FBXO46 KCNAB1 TEDC2 EPB41 LRP1 MYL4
GYPB AGT CXCL3 TINF2 E2F4 ASF1A SLC3A1 B9D2 PIK3CB GNAO1 FCMR BBC3 SECISBP2 ADGRF5 HDGFL3 HNF1B EFNA3 TFR2 SEMA5A ZHX3 GUCY1B2 STX6

Decreased expression (99):
ADCY7, ADGRF1, AGO3, ANAPC2, ANKEF1, ANKRD10, ANKZF1, ARHGEF5, ATG16L1, BCAS4, CCDC47, CHCHD7, CLEC2B, CTSF, DIP2A, DNAJB14, DYNC1I1, EIF5A2, FAAP24, FAM131A, FICD, FPGS, FZD3, H2AC17, HIRA,
HMGB3P1, HOMER2, IFI6, IGFBP2, INPP4B, JMJD4, KCNJ2, KIAA0319L, KIFC1, KRT4, KRT6A, LDAF1, MANBA, MAPK12, MED15, METTL16, MGMT, MGRN1, MID1IP1, MKLN1, MON1B, MORC3, MPI, MTRF1, NCS1,
NECAB3, NFKBIE, OPA3, OSGEPL1, OTUD3, P3H2, PALMD, PCOLCE, PDIA3, PGGT1B, PLA2G4A, PLAC1, PLCD1, PLD3, PLEKHO1, PPL, PTBP2, PTCD2, PTPN4, RCBTB2, RIN1, RNF19A, RPH3AL, RTL8A, SALL2,
SAV1, SEC14L2, SETD6, SLC25A10, SLC2A6, SLC39A1, SMA4, SNHG20, SREBF1, STARD13, TEAD1, TPST1, TRPV1, TTBK2, TUBA3C, UBA5, WASF1, ZBTB39, ZC3H12A, ZFP36, ZNF212, ZNF230, ZNF665, ZXDC
